Organism: Homo sapiens
Source: Harmonizome dataset LINCS L1000 CMAP Signatures of Differentially Expressed Genes for Small Molecules
Set type: small molecule perturbation
Association: gene-small molecule associations by differential expression of gene following small molecule perturbation
Measurement: gene expression by L1000 assay

Increased expression (112):
PLXNB2 RGS10 NUPR1 SGK1 CENPE NCK1 KRT17 NXT2 ASNS RELB TNFAIP3 TNFRSF9 IKBKE TRIM16 ATP2B1 KYNU LTB MARCKS NFKBIA NINJ1 IL7R EFNA1 ITGAV SLC2A6 AKR1C2
HBP1 PAPSS2 EPS8 XBP1 CXCL10 CLU MAOB TNFAIP8 ROBO1 CSTA CPM TSC22D3 NFKB2 DEPP1 SLC7A11 BHLHE41 PDZK1IP1 AKR1C1 SLC1A3 TBC1D9 FTH1 LST1 BCL3 HERPUD1 BIRC3
PTX3 SNHG32 VCAM1 OPTN FAS GLS KRT7 TMT1A CLIC4 IL15 EBI3 AKR1C3 CCNG2 DNAJC12 PNRC1 CX3CL1 YPEL5 TNFSF10 PSMB8 HLA-B TAPBP TNFAIP6 CCL20 SERPINA3 NEU1
NKX3-1 PPA1 SLC39A6 MT1M ICAM1 EHD1 KRT14 PCLAF CXCL8 CXCL2 SOD2 TNF CBR3 BAMBI H2AC6 CXCL5 PSD3 TRAF1 1060P11.3 PTGES MTSS1 PLAAT4 PDGFC NFKB1 TNIP1
CDKN1A CFB KMO BBOX1 BTG2 TAP1 FOXO4 TNFAIP2 PLPP3 STAT6 IL32 GCH1

Decreased expression (70):
USP9Y, TGFBI, CCN1, SRSF6, NETO2, AHNAK2, CXCL14, FABP1, THBS1, SDC1, RGS2, IGLL1, APOA2, DDX3Y, SORBS1, LAPTM4B, RPS4Y1, TYRP1, TMEM158, GAL, SLC20A1, TGFBR2, COL18A1, NR2F6, PROM1,
PHLDA1, ITGA6, CCND1, POLG2, FGF13, KDM5D, FOSL1, AEBP1, F2RL1, CADM1, EREG, OLFM4, VCAN, CDC42EP3, RRP1B, CALB1, WWTR1, ENO1, UTRN, FAM3C, HOXB7, FABP5, CYP2A6, ALDH1A3, TNC,
LEF1, KLK6, ID1, ESRP1, ETV5, SERINC5, PRSS3, PCDH9, ADH1B, SPRY2, HOXA5, TRAM2, ACTN1, DKK3, AUTS2, SRPX, BLNK, ITGB5, TUBA4A, EPCAM

Gene set: BRD-K13646352_PKC-412_HCC515_6.0_h_10.0_um
